Organism: Homo sapiens
Source: Harmonizome dataset LINCS L1000 CMAP Signatures of Differentially Expressed Genes for Small Molecules
Set type: small molecule perturbation
Association: gene-small molecule associations by differential expression of gene following small molecule perturbation
Measurement: gene expression by L1000 assay

Increased expression (15):
ALDH1A3, ALDH2, C2CD2, CDKN1C, DDX3Y, DUSP10, EIF1AY, HGF, KDM5D, KRT4, PLK2, PRKAR2B, RARRES1, RNF167, RPS4Y1

Decreased expression (14):
- SMAD1 (SMAD family member 1)
- COL1A1 (collagen type I alpha 1 chain)
- HPGD (15-hydroxyprostaglandin dehydrogenase)
- POSTN (periostin)
- SELENOP (selenoprotein P)
- HOPX (HOP homeobox)
- ALB (albumin)
- MAGEA6 (MAGE family member A6)
- MAGEA3 (MAGE family member A3)
- THY1 (Thy-1 cell surface antigen)
- PON3 (paraoxonase 3)
- HSD17B6 (hydroxysteroid 17-beta dehydrogenase 6)
- PVALB (parvalbumin)
- CPE (carboxypeptidase E)

Set: BRD-K57304726_-666_MCF7_6.0_h_10.0_um
